Capmatinib_CHP-212
Homo sapiens, Harmonizome dataset Tahoe Therapeutics Tahoe 100M Perturbation Atlas

Capmatinib perturbation in CHP-212 cell line (Tahoe Therapeutics)

Set type: drug perturbation
Association: gene-drug perturbation associations by differential expression of gene following drug perturbation
Measurement: gene expression by RNA-seq

Increased expression (100):
- VCL (vinculin)
- ZSWIM6 (zinc finger SWIM-type containing 6)
- TLE4 (TLE family member 4, transcriptional corepressor)
- PLPP1 (phospholipid phosphatase 1)
- FMN1 (formin 1)
- RNF213 (ring finger protein 213)
- LSAMP (limbic system associated membrane protein)
- TPST1 (tyrosylprotein sulfotransferase 1)
- TCF7L2 (transcription factor 7 like 2)
- RIGI (RNA sensor RIG-I)
- GLCCI1 (glucocorticoid induced 1)
- TPM1 (tropomyosin 1)
- NR4A3 (nuclear receptor subfamily 4 group A member 3)
- GREM2 (gremlin 2, DAN family BMP antagonist)
- SYNPO2 (synaptopodin 2)
- PDE10A (phosphodiesterase 10A)
- FERMT2 (FERM domain containing kindlin 2)
- STK38L (serine/threonine kinase 38 like)
- LPIN1 (lipin 1)
- RPS12 (ribosomal protein S12)
- KLHL13 (kelch like family member 13)
- LUC7L3 (LUC7 like 3 pre-mRNA splicing factor)
- TIMP2 (TIMP metallopeptidase inhibitor 2)
- ARIH1 (ariadne RBR E3 ubiquitin protein ligase 1)
- RBMS3 (RNA binding motif single stranded interacting protein 3)
- STAT1 (signal transducer and activator of transcription 1)
- DDX5 (DEAD-box helicase 5)
- MYO1E (myosin IE)
- ARID5B (AT-rich interaction domain 5B)
- EIF2AK2 (eukaryotic translation initiation factor 2 alpha kinase 2)
- NRIP1 (nuclear receptor interacting protein 1)
- MRTFA (myocardin related transcription factor A)
- SIK2 (salt inducible kinase 2)
- TPM4 (tropomyosin 4)
- EIF3A (eukaryotic translation initiation factor 3 subunit A)
- SP100 (SP100 nuclear body protein)
- SLIT2 (slit guidance ligand 2)
- STAT3 (signal transducer and activator of transcription 3)
- FAM107B (family with sequence similarity 107 member B)
- PBX1 (PBX homeobox 1)
- INTS6 (integrator complex subunit 6)
- CTNND1 (catenin delta 1)
- SMYD3 (SET and MYND domain containing 3)
- DST (dystonin)
- ANKS1B (ankyrin repeat and sterile alpha motif domain containing 1B)
- ZNF804A (zinc finger protein 804A)
- ZMIZ1 (zinc finger MIZ-type containing 1)
- MX2 (MX dynamin like GTPase 2)
- ADAMTS9 (ADAM metallopeptidase with thrombospondin type 1 motif 9)
- LGR5 (leucine rich repeat containing G protein-coupled receptor 5)
- AOPEP (aminopeptidase O (putative))
- EXT1 (exostosin glycosyltransferase 1)
- FNDC3A (fibronectin type III domain containing 3A)
- PDZRN3 (PDZ domain containing ring finger 3)
- HNRNPA2B1 (heterogeneous nuclear ribonucleoprotein A2/B1)
- TMTC2 (transmembrane O-mannosyltransferase targeting cadherins 2)
- HNRNPC (heterogeneous nuclear ribonucleoprotein C)
- TCF12 (transcription factor 12)
- UNC5C (unc-5 netrin receptor C)
- DSCAM (DS cell adhesion molecule)
- VMP1 (vacuole membrane protein 1)
- BCAS3 (BCAS3 microtubule associated cell migration factor)
- GPHN (gephyrin)
- YWHAG (tyrosine 3-monooxygenase/tryptophan 5-monooxygenase activation protein gamma)
- PARP14 (poly(ADP-ribose) polymerase family member 14)
- NFIB (nuclear factor I B)
- JARID2 (jumonji and AT-rich interaction domain containing 2)
- MED13 (mediator complex subunit 13)
- DNAH14 (dynein axonemal heavy chain 14)
- ARHGAP24 (Rho GTPase activating protein 24)
- ACTN4 (actinin alpha 4)
- ANKRD17 (ankyrin repeat domain 17)
- STXBP4 (syntaxin binding protein 4)
- TNFRSF19 (TNF receptor superfamily member 19)
- CUL3 (cullin 3)
- DNAJA1 (DnaJ heat shock protein family (Hsp40) member A1)
- TUFT1 (tuftelin 1)
- ARL15 (ARF like GTPase 15)
- MBNL1 (muscleblind like splicing regulator 1)
- LMO7 (LIM domain 7)
- RALYL (RALY RNA binding protein like)
- MAN1A1 (mannosidase alpha class 1A member 1)
- TANC1 (tetratricopeptide repeat, ankyrin repeat and coiled-coil containing 1)
- AUTS2 (activator of transcription and developmental regulator AUTS2)
- RUNX1T1 (RUNX1 partner transcriptional co-repressor 1)
- IGF1R (insulin like growth factor 1 receptor)
- NPAS2 (neuronal PAS domain protein 2)
- FOXO3 (forkhead box O3)
- KMT2C (lysine methyltransferase 2C)
- MED13L (mediator complex subunit 13L)
- CREBBP (CREB binding lysine acetyltransferase)
- PLSCR1 (phospholipid scramblase 1)
- HOMER1 (homer scaffold protein 1)
- STOX2 (storkhead box 2)
- IMMP2L (inner mitochondrial membrane peptidase subunit 2)
- AHNAK (AHNAK nucleoprotein)
- AKAP9 (A-kinase anchoring protein 9)
- SLC2A13 (solute carrier family 2 member 13)
- SYT1 (synaptotagmin 1)
- HDX (highly divergent homeobox)

Decreased expression (100):
- IGF2 (insulin like growth factor 2)
- DDX1 (DEAD-box helicase 1)
- AKAP12 (A-kinase anchoring protein 12)
- NRG1 (neuregulin 1)
- GAPDH (glyceraldehyde-3-phosphate dehydrogenase)
- LIMCH1 (LIM and calponin homology domains 1)
- GULP1 (GULP PTB domain containing engulfment adaptor 1)
- PLAT (plasminogen activator, tissue type)
- VIM (vimentin)
- FAM13A (family with sequence similarity 13 member A)
- CEMIP (cell migration inducing hyaluronidase 1)
- MEF2A (myocyte enhancer factor 2A)
- GDF15 (growth differentiation factor 15)
- PHLDA1 (pleckstrin homology like domain family A member 1)
- PTMA (prothymosin alpha)
- P4HB (prolyl 4-hydroxylase subunit beta)
- GPC5 (glypican 5)
- STC1 (stanniocalcin 1)
- MAP1B (microtubule associated protein 1B)
- NDRG1 (N-myc downstream regulated 1)
- RBPJ (recombination signal binding protein for immunoglobulin kappa J region)
- BCAT1 (branched chain amino acid transaminase 1)
- WDR45B (WD repeat domain 45B)
- GBE1 (1,4-alpha-glucan branching enzyme 1)
- TOP2A (DNA topoisomerase II alpha)
- ERRFI1 (ERBB receptor feedback inhibitor 1)
- GOLGA4 (golgin A4)
- HSP90AB1 (heat shock protein 90 alpha family class B member 1)
- NAMPT (nicotinamide phosphoribosyltransferase)
- CENPF (centromere protein F)
- COL4A5 (collagen type IV alpha 5 chain)
- REV3L (REV3 like, DNA directed polymerase zeta catalytic subunit)
- SLC25A37 (solute carrier family 25 member 37)
- SOS1 (SOS Ras/Rac guanine nucleotide exchange factor 1)
- VDAC1 (voltage dependent anion channel 1)
- SETD5 (SET domain containing 5)
- DPH6 (diphthamine biosynthesis 6)
- PGK1 (phosphoglycerate kinase 1)
- ZNF292 (zinc finger protein 292)
- B3GALT1 (beta-1,3-galactosyltransferase 1)
- PABPC1 (poly(A) binding protein cytoplasmic 1)
- SCG2 (secretogranin II)
- PKM (pyruvate kinase M1/2)
- ITPRID2 (ITPR interacting domain containing 2)
- HSPA5 (heat shock protein family A (Hsp70) member 5)
- UBA6 (ubiquitin like modifier activating enzyme 6)
- EPAS1 (endothelial PAS domain protein 1)
- FNDC3B (fibronectin type III domain containing 3B)
- HMGA1 (high mobility group AT-hook 1)
- FNBP1 (formin binding protein 1)
- ACBD3 (acyl-CoA binding domain containing 3)
- RHOA (ras homolog family member A)
- AHR (aryl hydrocarbon receptor)
- BNIP3L (BCL2 interacting protein 3 like)
- TAF1D (TATA-box binding protein associated factor, RNA polymerase I subunit D)
- ATRNL1 (attractin like 1)
- HMGA2 (high mobility group AT-hook 2)
- TANC2 (tetratricopeptide repeat, ankyrin repeat and coiled-coil containing 2)
- IARS1 (isoleucyl-tRNA synthetase 1)
- MAML2 (mastermind like transcriptional coactivator 2)
- SLC6A6 (solute carrier family 6 member 6)
- MARCKS (myristoylated alanine rich protein kinase C substrate)
- MACF1 (microtubule actin crosslinking factor 1)
- MDM2 (MDM2 proto-oncogene)
- PDIA3 (protein disulfide isomerase family A member 3)
- DYNC2H1 (dynein cytoplasmic 2 heavy chain 1)
- BICD1 (BICD cargo adaptor 1)
- ANGPT1 (angiopoietin 1)
- PTPRM (protein tyrosine phosphatase receptor type M)
- CD36 (CD36 molecule (CD36 blood group))
- DLG1 (discs large MAGUK scaffold protein 1)
- SMC4 (structural maintenance of chromosomes 4)
- UBE2E2 (ubiquitin conjugating enzyme E2 E2)
- UBR5 (ubiquitin protein ligase E3 component n-recognin 5)
- KDM5B (lysine demethylase 5B)
- COL1A1 (collagen type I alpha 1 chain)
- BSG (basigin (Ok blood group))
- FRMD4A (FERM domain containing 4A)
- IGFBP3 (insulin like growth factor binding protein 3)
- COL6A1 (collagen type VI alpha 1 chain)
- COPA (coat protein complex I subunit alpha)
- LOC112694756 (uncharaterized LOC112694756)
- RTN4 (reticulon 4)
- P4HA1 (prolyl 4-hydroxylase subunit alpha 1)
- CD46 (CD46 molecule)
- C1orf21 (chromosome 1 open reading frame 21)
- POFUT4 (protein O-fucosyltransferase 4)
- MTSS2 (MTSS I-BAR domain containing 2)
- GARS1 (glycyl-tRNA synthetase 1)
- LIMS1 (LIM zinc finger domain containing 1)
- DIAPH2 (diaphanous related formin 2)
- HILPDA (hypoxia inducible lipid droplet associated)
- TPR (translocated promoter region, nuclear basket protein)
- PSD3 (pleckstrin and Sec7 domain containing 3)
- SEC31A (SEC31 homolog A, COPII component)
- CDH10 (cadherin 10)
- NME2 (NME/NM23 nucleoside diphosphate kinase 2)
- EIF4A1 (eukaryotic translation initiation factor 4A1)
- OGA (O-GlcNAcase)
- S100A6 (S100 calcium binding protein A6)
